TAK-779
Homo sapiens, Enrichr library Proteomics Drug Atlas 2023

Set type: proteins whose abundance changes after treatment with a compound
Resource: https://www.nature.com/articles/s41587-022-01539-0

Up-regulated or higher (144):
ACVR1B, ACVR2A, ADCY9, AHR, ANKRD2, AP1S2, APOB, APOBEC3G, ARHGAP23, ATG2B, ATP6V0C, AXIN2, BAHCC1, BCORL1, BRMS1L, C1QTNF3, CA8, CAB39L, CC2D2A, CCDC102A, CCDC66, CCN3, CCPG1, CD63, CDCA3,
CHRD, CKM, CLCN7, COL14A1, COQ10B, CPTP, CTDNEP1, CYP24A1, CYTH3, DEPDC1B, DERPC, DYNC2LI1, EFCAB7, ENC1, F5, FAIM, FAM117A, FAR1, FCHO1, FHIT, FRRS1, FTH1, FTL, GATA2, GPANK1,
GRHL1, GSTM4, HFM1, HGFAC, HIVEP2, HSPA1L, IFITM3, IFRD1, IGFN1, ITM2B, ITM2C, ITPKA, JPT2, KDELR1, KDELR2, KDELR3, KIF23, KIF26A, KLHL21, KMT2C, LINS1, LMTK2, LRP5, LZTS1, MAP3K5,
MAST1, MCPH1, METTL6, MPZL2, MSX2, MTUS2, NBR1, NCOA4, NDFIP1, NDFIP2, NFAT5, NPHP1, ODC1, PLEKHH1, PLPP2, PPP1R15B, RACGAP1, RARA, RASGRP2, RASSF2, RHOBTB3, RNF17, ROBO3, ROR1, RPGRIP1L,
SATB1, SAXO6, SCARB2, SCD5, SDCBP, SHC4, SHLD2, SLC19A1, SLC1A3, SLC25A29, SLC35A3, SLC38A12, SLC38A2, SLC44A2, SLC6A6, SLC9A1, SNCA, SON, SPATA2, SQSTM1, STEAP3, SUPT7L, TACC3, TAX1BP1, TBC1D16,
TFAP2E, TMEM39A, TMEM59, TNFAIP1, TNFRSF12A, TNKS2, TOP1MT, TSC22D2, TSPAN3, TTYH2, TUBAL3, USP45, WTIP, ZDHHC12, ZFP37, ZNF449, ZNF526, ZNF746, ZSWIM9

Down-regulated or lower (147):
AASDH, ACBD6, ADCK1, ADIRF, ALPK3, ARL6IP4, ATOX1, ATP6V1F, ATP8B3, AZGP1, B2M, BLZF1, BTBD7, BTN2A1, CCDC112, CCDC82, CCN2, CEP72, CETN1, CIAO2B, CMTM4, CNEP1R1, COA4, COA5, COA6,
COX5B, COX7A2, CPN1, CSRNP1, CYP1A1, DKK1, DNAL4, DST, E2F8, ELK4, EPB41L1, FAM117B, FBXL15, FUT1, GDF15, GLI4, GPC1, GPC4, GSTA1, HAL, HAS3, HINT2, HOXB8, IGFBP3, IGFBP5,
IGFBP6, JPT1, JUN, KBTBD11, KLK7, LAMC2, LIPA, LIPT1, LMF1, LRRC46, LSM10, LSM5, MACF1, MDK, MED10, MED8, MFN1, MFN2, MROH6, MRPL34, MRPL50, MRPL52, NAAA, NDUFA3, NDUFA7,
NDUFB8, NFYA, NIN, NKAP, NMU, NPHP3, NRP1, OBSL1, OSBPL7, P3H2, PDCD4, PDE8A, PDGFC, PEX12, PGLS, PIP, PLAU, PLAUR, PLEKHJ1, POF1B, PPP1R26, PSMG4, PTMA, PTPN21, QSOX1,
RMI2, S100A2, SDC4, SERPINC1, SERPINE2, SF3B5, SGSH, SMARCC2, SOX13, SP140, SPIDR, SRPX, SUCO, SUGCT, SYNE1, TEX15, TFPI, THSD4, TIGD5, TIMM10B, TIMM8A, TLL2, TMC4, TMEM186, TMEM219,
TMSB10, TNFRSF6B, TNIP2, TPM2, TRAPPC6A, TRIM7, TRIM8, TSTD1, ULBP1, UPP1, ZC3H14, ZCCHC17, ZFYVE28, ZMAT3, ZNF428, ZNF496, ZNF594, ZNF664, ZNF672, ZNF696, ZSCAN32, ZXDB
